# AA-75-JH89_0.01uM

Organism: Homo sapiens
Source: Harmonizome dataset NIBR DRUG-seq U2OS MoA Box Gene Expression Profiles
Set type: drug perturbation
Association: gene-drug perturbation associations by differential expression of gene following drug perturbation
Measurement: gene expression by RNA-seq

Dose=0.01uM, BAY-598 R-isomer (Novartis, 125407509)

Increased expression (14):
- PPDPF (pancreatic progenitor cell differentiation and proliferation factor)
- NT5DC2 (5'-nucleotidase domain containing 2)
- TIMM8B (translocase of inner mitochondrial membrane 8 homolog B)
- TNNT1 (troponin T1, slow skeletal type)
- RPL23 (ribosomal protein L23)
- PRRX2 (paired related homeobox 2)
- GPX1 (glutathione peroxidase 1)
- ATP6V0B (ATPase H+ transporting V0 subunit b)
- CDC20 (cell division cycle 20)
- MYL6 (myosin light chain 6)
- CORO1C (coronin 1C)
- MYL2 (myosin light chain 2)
- THOC6 (THO complex subunit 6)
- RNF187 (ring finger protein 187)

Decreased expression (4):
CUTA, MAN1C1, SENP2, SRSF10

Link: https://pubchem.ncbi.nlm.nih.gov/compound/125407509
